Organism: Homo sapiens
Source: Enrichr library LINCS L1000 Chem Pert
Set type: genes differentially expressed after treatment with a drug or compound
Resource: https://clue.io/

Up-regulated or higher (65):
AAMDC ABCC5 AGAP2 AQP7 ARHGEF18 ARID4B ASRGL1 ATP6V0A1 ATP6V0E1 ATP6V1C1 BABAM2 BATF BTF3P11 CAMKV CDC42EP4 CDH3 CELSR1 CHP2 COG7 COL4A3 CUL5 CXCL11 DBR1 DOCK6 DSG2
DUSP3 DYNC2LI1 E2F4 EDA EHBP1 EHD1 EIF5A EXT1 FADS1 FANCA FERMT2 GABBR2 GUF1 H4C4 IGF1R IL22RA1 INHBE ITGB1BP1 L1CAM LMF2 MRPS16 NCK1 NOP16 NOTCH1 NUP214
PIN1 PLPBP POLE2 PPCDC PRNP RAI14 REEP5 SLC27A3 STK38 TALDO1 TANC2 TCF12 TICAM1 TP53AIP1 WASF3

Down-regulated or lower (18):
NPRL3, ASPH, CYP3A7, STK10, ATF7IP, GP2, RPP38, CDH17, GATA3, NRF1, FGA, ABCF3, APBB2, ARPC4, ATP6V1E1, SOS2, AGRN, FMR1

Gene list: CPC006 SW620 6H-tipifarnib-p2-10.0
